# NEK1

Organism: Homo sapiens
Source: Harmonizome dataset LINCS L1000 CMAP CRISPR Knockout Consensus Signatures
Set type: gene perturbation
Association: gene-gene associations by differential expression of gene A following perturbation of gene B
Measurement: gene expression by L1000 assay

NIMA-related kinase 1. The protein encoded by this gene is a serine/threonine kinase involved in cell cycle regulation. The encoded protein is found in a centrosomal complex with FEZ1, a neuronal protein that plays a role in axonal development. Defects in this gene are a cause of polycystic kidney disease (PKD). Several transcript variants encoding different isoforms have been found for this gene. [provided by RefSeq, Dec 2010] (NCBI Entrez Gene Database, 4750)

Increased expression (250):
TXNDC9, WT1, MSMB, NR2F1, IFRD2, PBX1, PCNA, CLDN10, MREG, ZNF185, ABCC4, SLC15A2, HOPX, NBL1, HS2ST1, AKR7A2, CETN2, TMEM100, NME4, RPS4Y1, RARRES1, RLIG1, PSIP1, SKIC8, GRB7,
MSMO1, MICU2, ID1, GINS1, ACP3, SPARC, GAS1, EIF5A, CDC42EP3, C7, CCNA2, ZMYM2, CYP1B1, MOXD1, DCXR, ALOX15B, TSPAN4, CD320, TSEN2, NSDHL, SCGB1A1, TCIM, SLC39A8, SLC22A4, NSL1,
NEBL, FGFR3, TNC, DES, SUB1, CRNKL1, MEIS2, HMGB3, SEMA3C, TCF21, PITPNC1, TSPAN12, ST6GAL1, TRIB2, NPR3, SUSD4, CHIT1, NQO1, SLC44A4, SNX5, RGS10, TFAP2C, SPON1, COPS7A, NUDT11,
STEAP1, TSPYL5, AK4, BCHE, FTH1, CHRDL1, EAF2, PRKAR2B, GALNT6, NIPSNAP2, AGPAT5, PSPH, CYCS, IDH2, COX16, SCNN1A, BIRC5, DLGAP5, GYPC, S100A7, AMD1, LIPT1, EMX2, PRKCA, PAGE4,
BBOX1, HDAC4, NR2F2, POLE2, ALDH1A3, TIA1, NUSAP1, GOLPH3L, PCGF2, IMPA2, NACC2, ACTL6A, PRUNE2, PRKD3, SUCLA2, ADI1, SAC3D1, SLC25A11, PLGRKT, SLC26A2, ITGB3BP, RFC3, BASP1, QPCT, TEX30,
MBOAT2, CADPS2, ASF1A, NEIL3, MRPL57, GPD1L, RPS6KA2, CCL5, FJX1, S100PBP, PRPF4, TFPI, FBXW2, KLK2, CEMIP, CYP24A1, CHST2, CHI3L2, PLN, TIPRL, CCNF, DESI1, CCNB2, STOM, AZF1,
CDC7, LPCAT1, TM7SF3, SIVA1, ROBO1, IFT52, KRCC1, PLTP, CSRP3, LIG1, MUC16, PRKACB, RMI1, MT1M, ALG5, DHRS3, EDNRA, PMS1, DPM3, BNIP3L, LSM2, ADCY3, TRIM14, NUCKS1, TPM2,
MSLN, ERLIN2, CXCL9, CDH6, CBY1, SRI, PAK1IP1, ATF1, DCHS1, KCNJ16, BAD, CHI3L1, TFDP1, SERPINE2, ARID4A, MFF, DOK5, EPHB4, H2AC25, PYGB, DYNC2LI1, IFT27, PLPBP, UBR7, MEIS1,
ENOSF1, ISOC2, SHB, PPP2R3C, EIF1AY, UBE2M, TDP2, CCDC47, NEK2, POMZP3, TBC1D31, PDLIM2, NANOG, TLK1, PPP1CB, HNRNPA3, MECR, CAND1, ACAP2, SPINT2, MLF1, MSR1, VBP1, SLC25A12, BUB3,
NLGN1, WWTR1, SCEL, NDNF, DTYMK, TIMM9, ALDH4A1, PCSK1N, PARPBP, ZBED8, LXN, EHF, B4GALT5, IFT81, CDC42EP4, NXT1, RRM2, IMPACT, ASH2L, CNN1, BRD3, NDN, DERA, KLK3, RNASEH2B

Decreased expression (249):
MX1, IFI27, IFI6, PLAAT3, ISG15, IFI44L, IFIT1, XIC, MAP4K4, SCGB2A2, SCGB2A1, SCGB1D2, LEF1, EGR1, HSPA1A, BEX1, MSX1, KLF6, SPINK1, HLA-B, CDKN1A, CHAC1, IFIT3, LSM5, STC2,
TTR, ASNS, DDIT3, S100A10, IFI44, ATF3, TENT5A, MAN2A1, SLC25A13, SERPINA1, GNAS, TAC1, ENPP2, RGS16, CXCL8, GAB2, NEAT1, HLA-F, G0S2, GSTA1, TFF3, PLK2, BST2, OGA, ZIC1,
ADM, OAS3, COL9A3, MET, BTG1, GADD45A, F13A1, NID1, CTSG, IRF7, HSPA6, AREG, OXA1L, AGT, CAST, IRF9, RELB, MX2, PRAME, CEBPG, HTATIP2, MAGEA1, PPP1R15A, ARL4A, HLA-C,
PMAIP1, STC1, PEG10, OAS2, LGALS3BP, CAPN2, DDX21, ASS1, APOB, SLC2A3, CADM1, FGF9, ASPN, MIR22HG, UGT8, HOXC6, DIO1, SERPINI1, PLEKHB1, TSC22D2, CAPN3, RCAN1, EGR3, C4BPB, RIGI,
JMJD6, PLA1A, FRS2, THBS2, TGFBI, MCM2, FNDC3B, COL15A1, INHBA, REEP5, DST, MYO1B, MVP, TRIB3, ANO1, CCN2, AKAP17A, CA2, IL6, COL14A1, REG1A, P4HA2, MATN2, UGT2B4, CTSL,
SOX4, AKAP9, SPEN, MAGEA3, EIF2S3, CRYAB, PLXDC1, ELANE, ZFP36, POLR2D, RRAGC, GLRX, TCN1, MRPS30, OLFML2A, HSPB1, DEPP1, GRN, AMOTL2, DLX5, FASTKD5, BEX3, KDM6A, GSN, CES1,
AHNAK, F3, CDV3, USP47, HMOX1, HERC6, AZU1, MT1E, SYNE3, XAF1, ABCA8, HSD17B2, OASL, RNF128, MAP7, CLDND1, AMDHD2, NPIPA1, ANXA2P2, SERPINB1, MAFG, RTN2, RSAD2, ANKRD12, PKD1P1,
RAP1GAP2, RAPGEF5, ORM1, GRB14, SERINC1, CHD7, SMAD3, LGALS4, VNN1, CD99, ALOX5AP, ASXL1, CD55, TPBG, USP18, CSRP2, MAP1A, SPAG9, TPPP3, SELENOP, MLLT11, SERPINA5, IFI30, RNFT1, IL1B,
CLEC3B, VDAC1, TGFBR3, ZEB2, ISG20, SMURF1, AHSG, TPD52L1, CLPX, TUFT1, CLCN4, PROM1, POLDIP2, FGB, PLS3, SERPING1, PIEZO2, LIPG, APOH, CEACAM1, TAX1BP1, EEF1A2, ELL2, SLC2A1, STX3,
IGF2R, OLFML2B, GOLGA8A, DUSP5, RYBP, PDE4DIP, ITCH, NAPG, GLA, PHIP, SPP1, DNAJB1, ZFHX4, APOA1, CYTIP, HMBOX1, SULT1C2, KIF3B, ABCB4, PCSK6, IFIT2, AFF4, ACTB, MAP1LC3B

Link: https://ncbi.nlm.nih.gov/gene/4750
